Organism: Homo sapiens
Source: Enrichr library LINCS L1000 Chem Pert Consensus Sigs
Set type: genes differentially expressed after treatment with a drug or compound
Resource: https://maayanlab.cloud/sigcom-lincs/#/Download

Up-regulated or higher (245):
TLK2, CD40, RNF167, KLF4, GLUL, CAV1, PTER, ELK3, CXCL1, KAT6B, CBR3, DDIT4, LPAR6, PLTP, TOP1, PWP1, RASGRP1, ZNF512B, GNAS, HLTF, CSNK2B, DCK, MCOLN1, P4HB, GRK5,
ELL2, SLAMF8, TMED9, REG1A, COL1A2, PER3, HDGFL3, SLCO4A1, SALL1, DAXX, PGF, CSTB, MDFIC, SPRR1B, SOCS1, SPTSSA, SH3BP4, IFITM3, CCDC47, RNH1, IGHMBP2, ARMCX3, MUC4, CA12, ESD,
SYNE2, SESN1, SLC6A14, GPNMB, TAP1, CSDE1, NEMP1, AQP3, CXCL14, SERPINE2, ARMCX1, MKKS, ACP2, CHFR, MUC5B, CXCL10, IFITM1, KRT6A, PLEK, PRKACB, KYNU, DUSP1, HOXA10, DAPK1, SERPINB5,
FN1, SFRP1, PALLD, STC1, LGALS2, PITX1, CITED2, CYTIP, COL6A2, RHOB, HSPA2, SLC2A5, NSMF, HLA-DOB, PCSK6, BCL2A1, FRZB, NRP1, MCAM, PFN1, MICB, NCF2, FGL2, G6PD, STATH,
CCL4, TBC1D9, SLC39A14, LPCAT1, FRY, SAP30, OGDH, GIMAP6, ARHGAP33, SORBS2, ANXA4, SLC38A6, SMPDL3A, SLC39A8, CXCL13, LIG1, DUT, CSGALNACT1, S100A9, CALML5, BTBD3, TIPARP, DDX42, MUC5AC, LY6D,
GPR87, NCKAP1L, CLINT1, CFLAR, DMXL2, CDC25B, EHBP1, ACP5, NETO2, COXFA4L2, HOMER3, PDIA3, ARG2, SQOR, MTUS1, EGLN3, PRAME, EMP3, CXCL9, CES2, SERPINB3, RCBTB2, ARMCX2, MARCKS, DOCK4,
NUSAP1, P2RY14, CXCL11, MREG, CD58, TCIM, IARS2, ANPEP, PRKCSH, GPC1, RAD23B, AIDA, SERPINB4, SLAMF1, IRAK3, TSPYL5, PKP1, MERTK, POLR2I, CXCL6, HSP90B1, CCL8, ENPEP, SLC43A3, BUD23,
PFKP, PDIA6, LRIF1, CA9, HYOU1, FXYD2, MAFB, ZNF146, GALNT2, NOTCH3, IDO1, PBLD, CSF2RB, RAB27A, TM4SF4, FMO3, RUNX3, PPP2CB, QDPR, HOXC6, CCL18, ACKR3, SLC25A13, ARHGEF3, HLA-DQA1,
UGDH, QTRT1, PARP2, QPCT, TIMM22, TFF1, COL18A1, NBEA, SMARCA1, XPO7, NPL, DUOX2, CP, SIK1, CCL13, RPL39L, CASP10, ZDHHC11, TCN1, ITGA6, ALDH3A1, GOLGA8H, BCL6, TPD52L2, ITPR3,
STOM, ADA, ALDH2, PDE10A, FBXL5, HMGN3, NOVA1, C2, PAX6, ENO2, UCP2, IGFBP4, DEFB1, NR3C1, MNAT1, TAF15, CXCL5, FZD7, GTF2H4, PLK2

Down-regulated or lower (248):
MAMLD1, EPB41L4B, SFTPB, RNASE1, NPIPB3, SKAP1, KRT20, IL7R, SPRY2, MBNL2, RCAN1, PLAC8, AREG, ASS1, CXCL8, SERPINA3, HPGD, RGS16, MAOB, TGFBR3, ARHGDIB, DAZAP2, FLRT3, MXRA7, JUP,
LIMCH1, HEATR1, PADI2, PMP2, GLDC, ADD3, LMCD1, PXN, PTPRE, RCN1, SCGB1D2, MRPL48, RAI2, CCN1, GPX2, GSTM3, PCK1, AP3M2, DTX4, SLC26A2, ANXA11, APOD, RPL13A, EGR1, IER2,
HOXB6, CST7, PDGFRA, SLC38A1, FBN2, LAMB1, SGCE, COL11A1, RPA3, GJA1, LAPTM5, IGFBP2, MSLN, FOS, FGF1, CRABP1, LEF1, TWNK, CYC1, ANXA1, PLA1A, SNCG, SCNN1A, NDUFA9, PPFIBP1,
TES, COG7, CDC42SE1, RFC5, UGCG, NR2F2, MANSC1, AZIN1, HMGCS2, KLK6, B4GALT5, CCNB2, ID4, LAPTM4B, MATN2, CCL2, PTN, SPINK1, FOLR1, VTCN1, NAV3, CLEC11A, ALDH5A1, SPEN, REEP1,
TNFRSF12A, CLU, ELOC, DKK1, CXCL2, ANXA2, EMP2, MS4A3, FNTA, TST, IRS2, ABLIM1, PUF60, IFI27, HSD17B2, FEZ1, SPON1, RHBDF1, CLDN3, COL16A1, SOSTDC1, CETN2, AKIRIN1, SOX9, SCRG1,
LIPA, HOPX, FABP1, RPIA, HOXA5, DNAJA3, HOMER1, TMEM158, MYO6, CH25H, COPS5, TACSTD2, PLEKHB1, TWIST1, RAB15, CYP4B1, TNIK, PCCB, TUBB6, COMT, AMIGO2, TNNC1, PNMA8A, SLC34A2, AZU1,
CRP, DUSP6, KIF1A, RNF139, GPX1, SCRIB, RGCC, THBS1, GSTZ1, SCML2, TPSAB1, C4BPA, NR2F1, GAL, APOA1, PPIC, CHI3L1, ASRGL1, GMFG, DOK5, WSB2, FAXDC2, EFNB2, ALOX5AP, PRRG1,
PLEKHM1, HOXB2, FIS1, UXS1, SYT1, ELF3, SCGB2A1, NACC2, CMTM6, DCN, AVIL, KRT8, MRPL13, PEG10, EDEM1, CD52, NT5E, BIK, IL1RAP, CPA3, CD9, CEMIP, CA2, CDH3, KRT23,
CDH1, SLC26A3, ENC1, PEG3, RHOBTB3, KAT6A, SPRY4, PAPSS2, GOLT1B, LGALS3, GAS1, ATF3, PKP2, TFRC, JMJD6, AK1, CDS1, UCHL1, SULF1, AUTS2, PFKFB3, MYBPC1, ADIRF, CKS2, JUN,
HSPB8, NUDT4, SERINC5, ICA1, IPO13, RNASE2, SLC12A8, OPN3, LSM1, OVGP1, ITGB4, BIRC2, PPP1R9A, AZGP1, OGN, IFI6, SFRP4, GATA6, RNASE3, MICAL2, LDOC1, SERPINA1, CCN2

Set: LUC ALARIN
